# CPC020 PC3 24H-BRD-K94173926-10.0

Organism: Homo sapiens
Source: Enrichr library LINCS L1000 Chem Pert
Set type: genes differentially expressed after treatment with a drug or compound
Resource: https://clue.io/

Up-regulated or higher (50):
ABCA5, ACSF2, ADCY2, ADH5, ALDH1L1, APEH, APOE, ARHGAP28, ARID5B, ASCL3, ASRGL1, ATG9A, C5, CCHCR1, CCL25, CCND1, CDC40, CDH3, CDHR1, CTRB2, CYP2W1, DAPK1, DCAF10, DPT, EMC7,
ERLIN1, GAPDH, GRB10, GREM2, GRID2, H2BC8, HSD17B11, IDUA, JPT2, JUN, KIF5C, LOC100507009, MAIP1, MTMR1, NEUROG3, PLXDC1, PTK2B, PTPRC, RBM15B, SDHAF3, SLC29A1, SLC35A1, SMC1A, SNCA, ZKSCAN5

Down-regulated or lower (62):
- ACTR5 (actin related protein 5)
- ADAM5 (ADAM metallopeptidase domain 5 (pseudogene))
- AKAP13 (A-kinase anchoring protein 13)
- AMD1 (adenosylmethionine decarboxylase 1)
- AMH (anti-Mullerian hormone)
- ANKHD1 (ankyrin repeat and KH domain containing 1)
- ARID3B (AT-rich interaction domain 3B)
- ARL1 (ARF like GTPase 1)
- ATP2A3 (ATPase sarcoplasmic/endoplasmic reticulum Ca2+ transporting 3)
- ATP5MJ (ATP synthase membrane subunit j)
- ATP6V1D (ATPase H+ transporting V1 subunit D)
- ATP8B4 (ATPase phospholipid transporting 8B4 (putative))
- ATXN7L1 (ataxin 7 like 1)
- BABAM2 (BRISC and BRCA1 A complex member 2)
- BAZ2A (bromodomain adjacent to zinc finger domain 2A)
- CCT5 (chaperonin containing TCP1 subunit 5)
- CD4 (CD4 molecule)
- CD59 (CD59 molecule (CD59 blood group))
- CD86 (CD86 molecule)
- CES3 (carboxylesterase 3)
- CNOT4 (CCR4-NOT transcription complex subunit 4)
- COL5A1 (collagen type V alpha 1 chain)
- CRK (CRK proto-oncogene, adaptor protein)
- CYP2D6 (cytochrome P450 family 2 subfamily D member 6 (gene/pseudogene))
- DCAKD (dephospho-CoA kinase domain containing)
- DDOST (dolichyl-diphosphooligosaccharide--protein glycosyltransferase non-catalytic subunit)
- DEGS1 (delta 4-desaturase, sphingolipid 1)
- DUSP3 (dual specificity phosphatase 3)
- EED (embryonic ectoderm development)
- EGFR (epidermal growth factor receptor)
- EIF4EBP1 (eukaryotic translation initiation factor 4E binding protein 1)
- FOLH1 (folate hydrolase 1)
- GABRG2 (gamma-aminobutyric acid type A receptor subunit gamma2)
- GFI1B (growth factor independent 1B transcriptional repressor)
- GLI2 (GLI family zinc finger 2)
- GNB1 (G protein subunit beta 1)
- GNPAT (glyceronephosphate O-acyltransferase)
- GRK3 (G protein-coupled receptor kinase 3)
- GUCY1A2 (guanylate cyclase 1 soluble subunit alpha 2)
- H2BC5 (H2B clustered histone 5)
- HADHA (hydroxyacyl-CoA dehydrogenase trifunctional multienzyme complex subunit alpha)
- ITCH (itchy E3 ubiquitin protein ligase)
- KIFBP (kinesin family binding protein)
- LAGE3 (L antigen family member 3)
- LDLR (low density lipoprotein receptor)
- LSR (lipolysis stimulated lipoprotein receptor)
- LYRM1 (LYR motif containing 1)
- MAPKAPK2 (MAPK activated protein kinase 2)
- NMRK1 (nicotinamide riboside kinase 1)
- NSUN5P1 (NSUN5 pseudogene 1)
- OXCT1 (3-oxoacid CoA-transferase 1)
- PEA15 (proliferation and apoptosis adaptor protein 15)
- PON1 (paraoxonase 1)
- PSME2 (proteasome activator subunit 2)
- RPL39L (ribosomal protein L39 like)
- STAT5B (signal transducer and activator of transcription 5B)
- STK38 (serine/threonine kinase 38)
- TFDP1 (transcription factor Dp-1)
- TGFBR2 (transforming growth factor beta receptor 2)
- TIMM17B (translocase of inner mitochondrial membrane 17B)
- ZC2HC1C (zinc finger C2HC-type containing 1C)
- ZNF862 (zinc finger protein 862)
